Organism: Homo sapiens
Source: Enrichr library LINCS L1000 Chem Pert
Set type: genes differentially expressed after treatment with a drug or compound
Resource: https://clue.io/

Up-regulated or higher (76):
ACOX1, AGER, AGTPBP1, APOE, ARHGAP11A, ATAD2, ATP6V0A1, ATXN2L, B3GNT3, BBIP1, CALU, CAPN9, CDH6, CDKL3, CNOT3, CNOT8, COX7C, CPA2, CSF2RA, CYP1A2, DCAF11, DNASE1L2, DOCK6, DPP4, ERAL1,
FAM120A, FAM50B, GART, GJB3, GLIPR1, GNG5, HNRNPA3, ID4, IER3IP1, IFI44L, IFT81, IGF2R, IL22RA1, IL6ST, INPP5B, IPPK, IQGAP1, ITCH, ITIH4, JUN, KCNA3, KLHL27, LEPR, LPCAT4, MIIP,
NOS2, NOTCH2, NOX4, NOX5, NR0B1, NR0B2, NR4A3, NSUN6, PLA2G2E, PROM1, PRPF18, PTPN22, RADX, RETSAT, RIPOR1, RTN3, SHTN1, SMARCA4, TCF3, TG, TGFB2, TP53AIP1, TSSK2, XK, YIPF1,
ZDHHC6

Down-regulated or lower (152):
ABCA6, ABCD2, ABCF1, ACTB, ADAMTS7, AICDA, AK2, ALX3, AMDHD2, ANGPTL2, ANXA5, AOC4P, AOX1, AP3S2, APEH, AQP1, ARHGAP25, ARHGAP44, ARID3B, ARID5B, ARL4D, ARPC2, ASMT, ASMTL-AS1, ASPN,
ATP2C1, ATP5F1D, ATP6V1C1, ATP9A, ATXN7L1, AUH, AURKA, BAD, BHLHE40, C2, C6orf120, CA4, CALM1, CALU, CAMK1G, CAPNS1, CARMIL1, CCL5, CCN2, CCR9, CD163, CD180, CEP85, CHIC2, CHTOP,
CIAO3, COIL, COL19A1, COL9A2, COPZ2, CREBBP, CREBZF, CTF1, CTRL, CYLD, CYP27B1, CYP7B1, DAXX, DDIT4, DEPDC5, DIP2C, DMAC2L, DNAL4, DPP6, EDA, EDNRB, EGFR, ELAC1, EVL, FAM149A,
FAM149B1, FAM32A, FASN, FCHSD2, FDFT1, FKBP4, FOXF1, FTCD, FUCA1, FZD8, G3BP1, GGA2, GJB1, GNPDA1, GOLGA2, GOLPH3L, GOSR1, GRB10, GULP1, H3C12, HADH, HAS1, HCG4B, HDAC6, HEG1,
HEMK1, HESX1, HNRNPH2, HROB, HSD17B11, ICAM1, ICAM3, IFNA2, IGSF9B, JADE2, JMJD6, JPT2, KAT6A, KIF14, KLHL21, LPGAT1, LSM14A, MBNL1, METRN, MNAT1, NNT, NOS3, NPR1, NPRL2, OXA1L,
P4HTM, PCM1, PLCB3, PLSCR3, PPAT, PPIL2, PRPF31, PSMD2, PTK2B, RAC2, RECK, SH3BP5, SKIC2, SLC25A14, SLC35A1, SMNDC1, SORBS3, SOX11, STAT3, STAT5B, TASOR2, TCERG1, TMCO1, TSPAN3, TSR3,
TWF2, ZNF586

Gene set: CPC015 HT29 6H-daunorubicin hydrochloride-10.0
